LJP006 MDAMB231 24H-QL-X-138-10
Homo sapiens, Enrichr library LINCS L1000 Chem Pert

Set type: genes differentially expressed after treatment with a drug or compound
Resource: https://clue.io/

Up-regulated or higher (54):
- PAX8 (paired box 8)
- SIRT1 (sirtuin 1)
- GUCY1B1 (guanylate cyclase 1 soluble subunit beta 1)
- EGR1 (early growth response 1)
- LAMP5 (lysosome associated membrane protein 5)
- SPRY1 (sprouty RTK signaling antagonist 1)
- DPP4 (dipeptidyl peptidase 4)
- OSR2 (odd-skipped related transciption factor 2)
- BHLHE41 (basic helix-loop-helix family member e41)
- WEE1 (WEE1 G2 checkpoint kinase)
- PPL (periplakin)
- CBLB (Cbl proto-oncogene B)
- KDM5B (lysine demethylase 5B)
- TM4SF1 (transmembrane 4 L six family member 1)
- G0S2 (G0/G1 switch 2)
- ZFP36 (ZFP36 zinc finger CCCH-type)
- RGCC (regulator of cell cycle)
- SALL1 (spalt like transcription factor 1)
- EGR2 (early growth response 2)
- TKTL1 (transketolase like 1)
- KDM3A (lysine demethylase 3A)
- GDF15 (growth differentiation factor 15)
- EPCAM (epithelial cell adhesion molecule)
- HBP1 (HMG-box transcription factor 1)
- NPIPB3 (nuclear pore complex interacting protein family member B3)
- SLC2A3 (solute carrier family 2 member 3)
- RB1CC1 (RB1 inducible coiled-coil 1)
- MAP1LC3B (microtubule associated protein 1 light chain 3 beta)
- NEFL (neurofilament light chain)
- AHNAK2 (AHNAK nucleoprotein 2)
- CCNG2 (cyclin G2)
- GPNMB (glycoprotein nmb)
- PPP1R15A (protein phosphatase 1 regulatory subunit 15A)
- SLCO4A1 (solute carrier organic anion transporter family member 4A1)
- ICAM1 (intercellular adhesion molecule 1)
- SLC34A2 (solute carrier family 34 member 2)
- CHI3L1 (chitinase 3 like 1)
- HLA-DQB1 (major histocompatibility complex, class II, DQ beta 1)
- MUC16 (mucin 16, cell surface associated)
- CLEC2B (C-type lectin domain family 2 member B)
- DDIT3 (DNA damage inducible transcript 3)
- LOC100505650
- GSE1 (Gse1 coiled-coil protein)
- HES1 (hes family bHLH transcription factor 1)
- MAFF (MAF bZIP transcription factor F)
- ATF3 (activating transcription factor 3)
- PLPP3 (phospholipid phosphatase 3)
- MSLN (mesothelin)
- RAP1GAP (RAP1 GTPase activating protein)
- CDKN1C (cyclin dependent kinase inhibitor 1C)
- ID4 (inhibitor of DNA binding 4)
- MMP7 (matrix metallopeptidase 7)
- H2AC6 (H2A clustered histone 6)
- KIF14 (kinesin family member 14)

Down-regulated or lower (50):
- FXYD3 (FXYD domain containing ion transport regulator 3)
- LAPTM4B (lysosomal protein transmembrane 4 beta)
- GINS2 (GINS complex subunit 2)
- PLOD2 (procollagen-lysine,2-oxoglutarate 5-dioxygenase 2)
- SYNM (synemin)
- RAB4A (RAB4A, member RAS oncogene family)
- SKP2 (S-phase kinase associated protein 2)
- CTSZ (cathepsin Z)
- ZWINT (ZW10 interacting kinetochore protein)
- TMEM47 (transmembrane protein 47)
- PPP1R3C (protein phosphatase 1 regulatory subunit 3C)
- PYCR1 (pyrroline-5-carboxylate reductase 1)
- ALDH1A3 (aldehyde dehydrogenase 1 family member A3)
- PLAC8 (placenta associated 8)
- BEX3 (brain expressed X-linked 3)
- CEACAM6 (CEA cell adhesion molecule 6)
- NR2F6 (nuclear receptor subfamily 2 group F member 6)
- CALM1 (calmodulin 1)
- GATM (glycine amidinotransferase)
- TFF3 (trefoil factor 3)
- TMEM14A (transmembrane protein 14A)
- CNN3 (calponin 3)
- HEPH (hephaestin)
- PCNA (proliferating cell nuclear antigen)
- ACTN1 (actinin alpha 1)
- FABP5 (fatty acid binding protein 5)
- SLC16A3 (solute carrier family 16 member 3)
- LIG1 (DNA ligase 1)
- KDELR2 (KDEL endoplasmic reticulum protein retention receptor 2)
- TBC1D4 (TBC1 domain family member 4)
- EREG (epiregulin)
- CDC25A (cell division cycle 25A)
- CYB5A (cytochrome b5 type A)
- LTF (lactotransferrin)
- CCNA2 (cyclin A2)
- FSTL1 (follistatin like 1)
- GJA1 (gap junction protein alpha 1)
- MARCKS (myristoylated alanine rich protein kinase C substrate)
- RTN1 (reticulon 1)
- PLBD1 (phospholipase B domain containing 1)
- GLIPR1 (GLI pathogenesis related 1)
- MYCBP (MYC binding protein)
- IGKV1-5 (immunoglobulin kappa variable 1-5)
- FUT8 (fucosyltransferase 8)
- IL7R (interleukin 7 receptor)
- MCM3 (minichromosome maintenance complex component 3)
- IGKC (immunoglobulin kappa constant)
- TMEM109 (transmembrane protein 109)
- CD59 (CD59 molecule (CD59 blood group))
- AXL (AXL receptor tyrosine kinase)
